Gene set: LJP006 MCF10A 24H-CGP-60474-10
Species: Homo sapiens
Database: Enrichr library LINCS L1000 Chem Pert
Set type: genes differentially expressed after treatment with a drug or compound
Resource: https://clue.io/

Up-regulated or higher (148):
A2M, ABCA1, ADD3, AGT, ALDH5A1, ALDH6A1, AMFR, ANGPTL2, AP3S1, ASPN, ATG12, ATP2B1, ATXN1, BPHL, CADM1, CAP2, CCL20, CD99, CDH11, CFB, CFI, CHI3L1, CLU, COL11A1, COL1A2,
COL5A2, COL6A1, COLEC12, CPE, CTTN, CYBA, CYBB, DAB2, DEFB1, DKK3, DOK5, EFEMP2, EFNB2, EIF5A, ENPP2, ERBB4, FABP4, FAM8A1, FGFR4, FHL1, FN1, FOLR1, FST, G0S2, GATAD1,
GPNMB, GPRC5B, GPX3, GSTM3, GUCY1B1, GUSBP3, H1-2, H2BC12, HBB, HHEX, HIPK1, HMOX1, HSD17B4, ID4, IFITM1, IGFBP2, IGFBP3, IGFBP5, IL1R1, IL7R, ITGA4, ITGAV, ITM2A, KCNJ2, KCTD12,
LCN2, LGALS3, LOC100505650, LOX, LRRC17, LTBP1, LYN, MAN1A1, MBP, ME1, MXI1, MXRA5, MXRA7, NOX4, NQO1, NREP, OPTN, P4HA1, PCK1, PCYOX1, PDGFRA, PEG3, PLBD1, PLPP3, PLPPR4,
PPIB, PPIC, PRKCI, PTGS1, PTN, PTP4A2, PTPRC, QPRT, RASGRP1, REEP5, RELN, RHOBTB3, RHOQ, RNASET2, SCG5, SDC2, SELENOP, SERPINA1, SH3BGR, SH3BP5, SLC16A7, SLC38A1, SPAG4, SPARCL1, SPP1,
SPTLC2, SST, STC1, SULF1, TCF4, TF, THEMIS2, THY1, TIMP3, TM7SF2, TMEM45A, TMSB15A, TRAK2, TSPAN7, TTC3, TWIST1, TXNIP, TYROBP, VTCN1, XIST, ZIC1, ZNF91, ZSCAN18

Down-regulated or lower (86):
JADE2 FABP5 MKI67 DNAJB1 RAE1 IMPA2 PNP MCL1 HSPA8 HEATR1 KRT17 PPP2R2A NEFH KRT15 CDK1 VCP MELK TXLNA KRT5 TIPARP WEE1 VAPB CDC20 MICALL1 FBL
MSMB ERH CACYBP KLF4 TYMS TUBB3 TIMM9 COTL1 KIF14 MYC CLTA PLK1 ATG3 DDIT4 FOSL1 CLTC MRPL18 S100A2 OPN3 PCNA SERPINB5 AKAP1 PLAC8 CCT3 SDC4
NOP56 USP22 HSPA1A VAPA ALCAM KRT14 PRPF19 KRT18 NOTCH1 HSPH1 KPNA2 DDX17 UBE2C NOLC1 DNAJA1 PFDN2 PKP1 UBE2S HOXA5 PSMG1 SFN ATP1A1 CARD10 MTHFD2 KRT23
LBR ADGRG2 U2AF1 RPS11 CSE1L ANP32B SUV39H1 KRT7 CCNA2 TUBB4B HSP90AA1
